Organism: Rattus norvegicus
Source: Enrichr library DrugMatrix
Set type: genes differentially expressed in rat or human cells and tissues after a compound
Resource: https://ntp.niehs.nih.gov/drugmatrix/

Up-regulated or higher (267):
Abca2 Abhd14b Acads Acsl3 Acsm2 Adam10 Adora3 Adprs Agpat1 Ahcy Aifm1 Ak4 Anapc2 Arf4 Arf5 Aspg Atp13a1 Atp5f1d Atp5mc3 Atp6ap2 Atp6v1c1 Atrnl1 Baat Bckdk Bsg
Btbd2 Bzw1 C13h1orf115 C18h18orf32 C1qc Canx Capn15 Cbx6 Ccn2 Cd74 Cela1 Chst10 Cib1 Clcn1 Clcnka Cln6 Cmc1 Cnpy3 Col18a1 Col4a1 Comt Cops9 Cpeb4 Creld2 Cryab
Csrp1 Ctsd Dab2ip Dao Dapk1 Ddc Degs1 Dio1 Dnpep Dpp4 Dus1l Dusp2 Dusp7 Echdc2 Egf Ehd4 Ei24 Eif4g2 Eif5 Ephx2 Eps8 Esd Espn Ethe1 Etnk1
Fbxl14 Fhl1 Fkbp5 Folr1 Foxm1 Furin Fxr2 Gadd45a Gal Gbe1 Gclm Get4 Ghdc Gldc Glmp Glod5 Glul Gnb1 Gp2 Grpel1 Gstt3 Guk1 Haao Hand1 Hcfc1r1
Herpud1 Hk1 Hmg20b Hmga2 Hmgn1 Hoga1 Hpn Hrk Hspa5 Hspa8 Hspbap1 Id1 Immt Inhbe Inmt Isyna1 Jade1 Jagn1 Kansl3 Kcna2 Khk Kiaa1191 Kifc1 Klf15 Klf9
Pnp Kti12 Lage3 Lama1 Lamtor1 Larp4b Lgals3bp Lrpap1 Ltbp4 Lyplal1 Maf1 Mag Manf Mbd3 Mcrip2 Med1 Med20 Mepce Mgat1 Mif Mmp11 Mmp2 Mrps25 Mrps5 Msrb1
Myh9 Myo9a Nap1l4 Nat8f3 Ndufa3 Ndufb11 Ndufb8 Ndufs7 Neu1 Nherf1 Nlgn2 Npc2 Nptxr Nr2f6 Numb Odc1 P4hb Pabir1 Pcmtd2 Pecr Per1 Perp Pfdn1 Pgap6 Plbd2
Plcg1 Plod2 Popdc2 Ppfia4 Ppp1ca Ppp1r1b Prkar2a Psma4 Psmb4 Psmb7 Psmd11 Psmd3 Ptgr2 Ptpa Pttg1ip Rab11b Rab29 Rap1gap Rarres2 Rin2 Rnf114 Rnf181 Rnf19a Rnf5 Rpl6
Rrp7a S100a1 S100b Sars1 Sdf2l1 Sdhd Selenop Sema6d Sephs1 Sert1 Sirt5 Slc13a2 Slc17a5 Slc19a1 Slc22a18 Slc22a2 Slc25a10 Slc25a25 Slc25a33 Slc35b4 Slc37a4 Slc38a2 Slc3a1 Slc49a4 Slco1a1
Slpi Smad5 Snn Snw1 Snx3 Spp2 Ssr2 Stat3 Stmp1 Suclg1 Sult1c2a Sumo3 Tacr1 Tff3 Tln1 Tmem14c Tmem222 Tmem252 Tmem39b Tmem50a Tmem50b Tns1 Tob2 Tprg1l Trim28
Tsc22d3 Tsc22d4 Tst Tubb4b Ube2b Ubr4 Umod Uqcrc2 Uso1 Usp2 Usp5 Uxt Vdr Vps51 Wbp2 Wdfy1 Wfdc2

Down-regulated or lower (333):
Prodh2 Enpep Ndufv2 Pts Nptn Fbp1 Cox14 Rheb Igfbp5 Fth1 Ivd Hadh Atp5f1c Gclc Dgat2 Cldnd1 Akr1a1 Akap17a Mgat3 Slc6a18 Acadm Wsb2 Fxyd2 Ppfibp1 Rps7-ps20
Rps11 Mrps35 Bex3 Cox7b Tgm2 Slc40a1 Acss2 Kctd6 Rpl32 Cops6 Cmtr1 Nisch Cycs Cdo1 Anpep Pyroxd2 Rpl23 Gstp1 Fasn Chchd3 Plaat3 Ak3 Rgs2 Nedd8 Lrp2
Washc3 Gchfr Cr1l Bkgd Psmc1 Ifrd1 Ndrg1 Ndfip1 Mtus1 Psma5 Sft2d2 Timm8a1 Apoo Slc25a30 Mmp14 Pgcka1 Commd8 Pgam1 Rack1 Mtarc2 Sparc Bckdhb Ldhb Rpsa Mgp
Cmbl G6pc1 Sod1 Pccb Dcn Psmc5 Tmem167b Clk4 Eci3 Arl8b Camk2n1 Tmem150a Acadl Calml4 Sypl1 Lamp1 Aoc3 Cisd3 Pitrm1 Cidea Zfp36 Alad Rpl39 Ugdh Ca3
Tcp1 Pah Ankrd13c Txn1 Eef1b2 Crym Rpl35a Bri3 Erp29 Cops4 Pacc1 Fh Son Rbis H1f0 Dcxr G0s2 Pcolce Cox8b Rps17 Timm10 Atp5f1a Rps5 Fam120a Acat1
Slc22a1 Sub1 Acta2 Cyp2e1 Ybx1 Rpl29 Jun Plpp3 U2surp-ps1 Txnip Nme2 Eif3h Nnat Atp5mf Ndufb7 Fbln5 RT1-Da Ctsl Ndufb5 Sdcbp Lypla2 Dpp7 Pdcd2 RGD1564906 Osgin1
Xpo7 Cltc Ptcd3 Ces1c Irf2bpl Sdhb Zfp36l2 Mfn2 Ucp1 Fahd1 Gars1 Add3 Ptgds Lypla1 Samm50 Abhd17c Btf3 Grhpr Cltrn Rabl6 Eln Sod2 Cog3 Rbbp7 Calb1
Cpd Uqcrh Hspe1 Mrpl18 Hibadh Lamtor4 Gstm1 Gsta3 Rpl10 Col6a1 Gc Upb1 Lgals8 Luc7l2 Ndufs6 Tm9sf2 Anxa1 Gpx3 Kank1 Tbca Ggh Fos Cryz Psph Hao2 Cdc42
LOC690109 Selenow Slc44a4 Hadhb Snrnp27 Gtf2b Ostf1 Vim Rida Clpx Psma6 Ezr Acox1 Urod Ccl6 Rps3a Igfbp3 Slc3a2 Retsat Galnt11 Apoe Pitpnb Nit1 Mrpl15 Atp6v1f
Hexa Ndufa5 Iah1 Acaa2 Diaph1 Selenof Mrpl28 Sostdc1 Skap2 Tpt1 Ap2m1 Ran Hdip1 Pdcd6ip Csde1 Fmo1 Calm2 Ralb Rps20 Pcca Rps6 Cs L3hypdh PTHR1 Fabp4
Sdc2 Crtap Nudt7 Adamts1 Hmgb1 Coprs Atp5po Vdac3 Acsl4 Asrgl1 Rpl12 Pnrc1 Tmem256 Defb1 Nid2 Cx3cl1 Fahd2a Decr1 Rnase4 Nit2 Pgrmc1 Lactb2 RGD1561181 Dstn Vdac2
Myh11 Rpl13a Baz1b Clta Brk1 Chpt1 Akr7a3 Rps8 Tgoln2 Pfdn5 Tle5 Psme2 Hnrnpk Psma2 Kdelr2 Prelid1 Dmac2 Ndufs2 Auh Aadat Zfp36l1 Zfp638 Aldh6a1 Ppif Slc16a1
Cops2 Sparcl1 Fmc1 Mrfap1 Etfb Palm2akap2 Apcs Lamp2 Atp1b1 Lyz2 Pgk1 Ctsh Agxt2 Gdi2 Id2 Prdx1 Tmed9 Acy1 Snrpel1 Echdc1 Arl2bp Psenen Krt7 Acaa1b Pnpla2
Chmp5 Amfr Rps19 Jtb Ier2 Btg2 Nipsnap1

Set: Irinotecan-5 mg/kg in Saline-Rat-Kidney-1d
